CPC016 A549 6H-riboflavine-10.0
Homo sapiens, Enrichr library LINCS L1000 Chem Pert

Set type: genes differentially expressed after treatment with a drug or compound
Resource: https://clue.io/

Up-regulated or higher (106):
NFKBIB, MARS1, CD4, USP15, EHD2, LPCAT4, PLXNB2, KDM4A, PHKA1, SIGLEC8, PPP1CA, DTL, DENND2D, NSUN6, NR0B2, GABPB1, NBR1, NPHP4, COPS7B, KCNA3, BCL7C, MEIS3P1, BRD3OS, OGT, PSORS1C2,
WDR59, TAPBPL, PTMA, OSBPL7, KCNK5, RPS6KB1, OR2J3, IL6ST, JPT2, ARL6IP1, INO80B, RENBP, IGFALS, KAZN, SEC63, KNG1, PYGL, MYCBP2, ZNF329, PPIA, PAGR1, ITGBL1, CRBN, SPICE1, PDK3,
WASHC3, NRXN2, HNRNPA3, IFNA2, ITGB1BP1, KATNA1, GAPDH, KDM5B, IL16, HUS1, HUNK, KIF22, PGAM1, LSM14A, TM4SF1, PCBD1, DLEC1, SHTN1, NRG1, ZNF10, TXNRD1, NOX4, COPS8, IQGAP1, CDH3,
PPFIBP2, YIPF1, PRDM2, HSPG2, CNDP2, UBR5, ITGA2B, JAG2, IGF2R, IGHMBP2, ACLY, TOR1AIP1, CALU, NCR3, TBC1D1, FBXO9, NR0B1, INF2, EPS15, CCKBR, NPRL3, ARF6, RELB, LOC145678, CCND2,
CEBPZ, DICER1, MLEC, SOS2, PRPF18, AAGAB

Down-regulated or lower (94):
- ABCC3 (ATP binding cassette subfamily C member 3)
- ABLIM1 (actin binding LIM protein 1)
- ADGRB1 (adhesion G protein-coupled receptor B1)
- AGPAT4 (1-acylglycerol-3-phosphate O-acyltransferase 4)
- AK2 (adenylate kinase 2)
- AKR1C1 (aldo-keto reductase family 1 member C1)
- AMZ2 (archaelysin family metallopeptidase 2)
- AP1S2 (adaptor related protein complex 1 subunit sigma 2)
- AP3S2 (adaptor related protein complex 3 subunit sigma 2)
- APOC4 (apolipoprotein C4)
- ARHGAP33 (Rho GTPase activating protein 33)
- ARHGAP35 (Rho GTPase activating protein 35)
- ARPP19 (cAMP regulated phosphoprotein 19)
- ASAP3 (ArfGAP with SH3 domain, ankyrin repeat and PH domain 3)
- ASGR2 (asialoglycoprotein receptor 2)
- ASMT (acetylserotonin O-methyltransferase)
- ATP2C1 (ATPase secretory pathway Ca2+ transporting 1)
- ATP6V0A2 (ATPase H+ transporting V0 subunit a2)
- ATP6V0E2 (ATPase H+ transporting V0 subunit e2)
- ATRX (ATRX chromatin remodeler)
- ATXN7L1 (ataxin 7 like 1)
- B3GALT1 (beta-1,3-galactosyltransferase 1)
- BABAM2 (BRISC and BRCA1 A complex member 2)
- BAHD1 (bromo adjacent homology domain containing 1)
- BIN1 (bridging integrator 1)
- CACNB1 (calcium voltage-gated channel auxiliary subunit beta 1)
- CAPNS1 (calpain small subunit 1)
- CAPRIN1 (cell cycle associated protein 1)
- CASP10 (caspase 10)
- CCDC33 (coiled-coil domain containing 33)
- CCDC40 (coiled-coil domain 40 molecular ruler complex subunit)
- CCDC92 (coiled-coil domain containing 92)
- CCL19 (C-C motif chemokine ligand 19)
- CCL5 (C-C motif chemokine ligand 5)
- CCNF (cyclin F)
- CCNL2 (cyclin L2)
- CD7 (CD7 molecule)
- CEP85 (centrosomal protein 85)
- CHKA (choline kinase alpha)
- CIB2 (calcium and integrin binding family member 2)
- CLEC7A (C-type lectin domain containing 7A)
- CLN5 (CLN5 lysosomal BMP synthase)
- CMPK1 (cytidine/uridine monophosphate kinase 1)
- CNTNAP1 (contactin associated protein 1)
- CPS1 (carbamoyl-phosphate synthase 1)
- CUL4B (cullin 4B)
- CYP2C9 (cytochrome P450 family 2 subfamily C member 9)
- DENR (density regulated re-initiation and release factor)
- DHRS2 (dehydrogenase/reductase 2)
- DIAPH1 (diaphanous related formin 1)
- DNAJC4 (DnaJ heat shock protein family (Hsp40) member C4)
- E2F4 (E2F transcription factor 4)
- EEF1G (eukaryotic translation elongation factor 1 gamma)
- EHD1 (EH domain containing 1)
- EHMT1 (euchromatic histone lysine methyltransferase 1)
- EIF1AX (eukaryotic translation initiation factor 1A X-linked)
- EIF5A (eukaryotic translation initiation factor 5A)
- EPHA7 (EPH receptor A7)
- ESRP2 (epithelial splicing regulatory protein 2)
- ESRRA (estrogen related receptor alpha)
- EVPL (envoplakin)
- FAM163A (family with sequence similarity 163 member A)
- FDFT1 (farnesyl-diphosphate farnesyltransferase 1)
- GALE (UDP-galactose-4-epimerase)
- GATA3 (GATA binding protein 3)
- GDI2 (GDP dissociation inhibitor 2)
- HADH (hydroxyacyl-CoA dehydrogenase)
- HADHA (hydroxyacyl-CoA dehydrogenase trifunctional multienzyme complex subunit alpha)
- HBB (hemoglobin subunit beta)
- HCN2 (hyperpolarization activated cyclic nucleotide gated potassium and sodium channel 2)
- HDLBP (high density lipoprotein binding protein)
- HEMK1 (HemK methyltransferase 1, mitochondrial release factors N(5)-glutamine)
- HSD17B12 (hydroxysteroid 17-beta dehydrogenase 12)
- KCNJ5 (potassium inwardly rectifying channel subfamily J member 5)
- LINC01565 (long independently transcribed non-coding RNA 1565)
- MYBL2 (MYB proto-oncogene like 2)
- NALF2 (NALCN channel auxiliary factor 2)
- NR2C2 (nuclear receptor subfamily 2 group C member 2)
- PLXNA1 (plexin A1)
- PPIG (peptidylprolyl isomerase G)
- PUM2 (pumilio RNA binding family member 2)
- QTMAN (queuosine-tRNA mannosyltransferase)
- RNASEH2A (ribonuclease H2 subunit A)
- SGCB (sarcoglycan beta)
- SIKE1 (suppressor of IKBKE 1)
- SLC38A6 (solute carrier family 38 member 6)
- SOX11 (SRY-box transcription factor 11)
- SSTR3 (somatostatin receptor 3)
- SZRD1 (SUZ RNA binding domain containing 1)
- TNFRSF4 (TNF receptor superfamily member 4)
- ZSCAN12 (zinc finger and SCAN domain containing 12)
- ZSCAN16 (zinc finger and SCAN domain containing 16)
- ZYX (zyxin)
- ZZEF1 (zinc finger ZZ-type and EF-hand domain containing 1)
